# Differentially Expressed Genes In Cortex Of 2 Mon HD Q175 Mice Vs Q20 PMID26900923

Organism: Homo sapiens
Source: Enrichr library HDSigDB Human 2021
Set type: gene signatures collected for Huntington's disease research
Resource: https://www.hdinhd.org/

Genes (50):
- ALB (albumin)
- AMBP (alpha-1-microglobulin/bikunin precursor)
- APOB (apolipoprotein B)
- CACNG5 (calcium voltage-gated channel auxiliary subunit gamma 5)
- CALB2 (calbindin 2)
- CES2 (carboxylesterase 2)
- CES3 (carboxylesterase 3)
- CGA (glycoprotein hormones, alpha polypeptide)
- CYP1A1 (cytochrome P450 family 1 subfamily A member 1)
- CYP1A2 (cytochrome P450 family 1 subfamily A member 2)
- CYP2A13 (cytochrome P450 family 2 subfamily A member 13)
- CYP2A6 (cytochrome P450 family 2 subfamily A member 6)
- CYP2A7 (cytochrome P450 family 2 subfamily A member 7)
- CYP2C18 (cytochrome P450 family 2 subfamily C member 18)
- CYP2C19 (cytochrome P450 family 2 subfamily C member 19)
- CYP2C9 (cytochrome P450 family 2 subfamily C member 9)
- CYP3A43 (cytochrome P450 family 3 subfamily A member 43)
- CYP3A5 (cytochrome P450 family 3 subfamily A member 5)
- DLX1 (distal-less homeobox 1)
- F2 (coagulation factor II, thrombin)
- FGA (fibrinogen alpha chain)
- FGG (fibrinogen gamma chain)
- GAD1 (glutamate decarboxylase 1)
- GC (GC vitamin D binding protein)
- GNG4 (G protein subunit gamma 4)
- GPR153 (G protein-coupled receptor 153)
- GRK4 (G protein-coupled receptor kinase 4)
- HPD (4-hydroxyphenylpyruvate dioxygenase)
- HRG (histidine rich glycoprotein)
- IL20RA (interleukin 20 receptor subunit alpha)
- LBHD2 (LBH domain containing 2)
- ORM1 (orosomucoid 1)
- ORM2 (orosomucoid 2)
- PCK1 (phosphoenolpyruvate carboxykinase 1)
- POMC (proopiomelanocortin)
- REC8 (REC8 meiotic cohesin complex component)
- RERG (RAS like estrogen regulated growth inhibitor)
- SERPINA1 (serpin family A member 1)
- SP8 (Sp8 transcription factor)
- SULT2A1 (sulfotransferase family 2A member 1)
- TAT (tyrosine aminotransferase)
- UGT2B10 (UDP glucuronosyltransferase family 2 member B10)
- UGT2B11 (UDP glucuronosyltransferase family 2 member B11)
- UGT2B15 (UDP glucuronosyltransferase family 2 member B15)
- UGT2B17 (UDP glucuronosyltransferase family 2 member B17)
- UGT2B28 (UDP glucuronosyltransferase family 2 member B28)
- UGT2B4 (UDP glucuronosyltransferase family 2 member B4)
- UGT2B7 (UDP glucuronosyltransferase family 2 member B7)
- USH1G (USH1 protein network component sans)
- ZNF365 (zinc finger protein 365)

Study: PMID:26900923
